# Larotrectinib_NCI-H2347

Organism: Homo sapiens
Source: Harmonizome dataset Tahoe Therapeutics Tahoe 100M Perturbation Atlas
Set type: drug perturbation
Association: gene-drug perturbation associations by differential expression of gene following drug perturbation
Measurement: gene expression by RNA-seq

Larotrectinib perturbation in NCI-H2347 cell line (Tahoe Therapeutics)

Increased expression (100):
FN1 ITGA2 LAMC2 FTL LAMB3 SQSTM1 P4HB MYH9 DSPP ENO1 SAMD4A IFIT2 LMO7 ERRFI1 IFIT3 BHLHE40 LDHA HMGA1 DSG2 DCBLD2 RPS3 CALM1 RACK1 HSPA5 ANXA2
RNF213 SPTBN1 TRIO HSP90AB1 TPM3 RPS8 FHIT ELF3 FTH1 RPL35A NAMPT APLP2 TM4SF1 STAT1 NPM1 KRT7 LPP CCND1 PGK1 DST CTSS SRRM2 CD55 RPL23 NAV2
RPL37A PTMA IGFBP3 BZW1 CALM2 HSPA8 ALCAM ASPH ERO1A ATP1B1 PLEC AHNAK2 CD44 EEF1A1 ARHGAP5 NEDD4L RNF19A IFIH1 RPL37 TXNRD1 INPP4B KRT19 DYNC1H1 OAS3 HLA-E
EIF4G1 ERC2 HUWE1 IFITM3 YBX1 PARP4 EFNA5 RPS6 PARP14 CANX VIM ARF1 MACF1 KLHL5 IFI6 MYOF HSP90AA1 CREB3L2 RPL12 LOC112694756 HSP90B1 MKI67 HIF1A LAMC1 COXFA4L3

Decreased expression (100):
- TMSB10 (thymosin beta 10)
- S100A6 (S100 calcium binding protein A6)
- RCOR1 (REST corepressor 1)
- STRN3 (striatin 3)
- FAM3C (FAM3 metabolism regulating signaling molecule C)
- LY6E (lymphocyte antigen 6 family member E)
- TMEM165 (transmembrane protein 165)
- TSC22D2 (TSC22 domain family member 2)
- ARID4B (AT-rich interaction domain 4B)
- UBC (ubiquitin C)
- COPA (coat protein complex I subunit alpha)
- RBM25 (RNA binding motif protein 25)
- PTPN12 (protein tyrosine phosphatase non-receptor type 12)
- LIMCH1 (LIM and calponin homology domains 1)
- UBE2H (ubiquitin conjugating enzyme E2 H)
- UBE2D3 (ubiquitin conjugating enzyme E2 D3)
- SEC23A (SEC23 homolog A, COPII component)
- GRB10 (growth factor receptor bound protein 10)
- POTEF (POTE ankyrin domain family member F)
- GOLGA4 (golgin A4)
- KMT2E (lysine methyltransferase 2E (inactive))
- RAB6A (RAB6A, member RAS oncogene family)
- SREK1 (splicing regulatory glutamic acid and lysine rich protein 1)
- SOX4 (SRY-box transcription factor 4)
- TFG (trafficking from ER to golgi regulator)
- GAPDH (glyceraldehyde-3-phosphate dehydrogenase)
- ARF4 (ARF GTPase 4)
- SMURF2 (SMAD specific E3 ubiquitin protein ligase 2)
- NPEPPS (aminopeptidase puromycin sensitive)
- ERBIN (erbb2 interacting protein)
- ITCH (itchy E3 ubiquitin protein ligase)
- ESRP1 (epithelial splicing regulatory protein 1)
- LGALS3 (galectin 3)
- PABPC1 (poly(A) binding protein cytoplasmic 1)
- FNDC3B (fibronectin type III domain containing 3B)
- SMURF1 (SMAD specific E3 ubiquitin protein ligase 1)
- HNRNPD (heterogeneous nuclear ribonucleoprotein D)
- RNF145 (ring finger protein 145)
- GBE1 (1,4-alpha-glucan branching enzyme 1)
- CALU (calumenin)
- PPP2R5E (protein phosphatase 2 regulatory subunit B'epsilon)
- KMT2C (lysine methyltransferase 2C)
- ZMYM2 (zinc finger MYM-type containing 2)
- RAB1A (RAB1A, member RAS oncogene family)
- RAB11FIP1 (RAB11 family interacting protein 1)
- AP3B1 (adaptor related protein complex 3 subunit beta 1)
- BASP1 (brain abundant membrane attached signal protein 1)
- UBA6 (ubiquitin like modifier activating enzyme 6)
- GFPT1 (glutamine--fructose-6-phosphate transaminase 1)
- GOLPH3 (golgi phosphoprotein 3)
- FBXO34 (F-box protein 34)
- TOP1 (DNA topoisomerase I)
- ZNF207 (zinc finger protein 207)
- PUM2 (pumilio RNA binding family member 2)
- PCBP2 (poly(rC) binding protein 2)
- RBPJ (recombination signal binding protein for immunoglobulin kappa J region)
- CCNL1 (cyclin L1)
- CNOT2 (CCR4-NOT transcription complex subunit 2)
- ANKRD28 (ankyrin repeat domain 28)
- MMAB (metabolism of cobalamin associated B)
- TMEM263 (transmembrane protein 263)
- RPS21 (ribosomal protein S21)
- ZFP36L1 (ZFP36 like 1 zinc finger CCCH-type)
- WASF2 (WASP family member 2)
- BLZF1 (basic leucine zipper nuclear factor 1)
- TENT2 (terminal nucleotidyltransferase 2)
- AKAP13 (A-kinase anchoring protein 13)
- DLG1 (discs large MAGUK scaffold protein 1)
- SEC31A (SEC31 homolog A, COPII component)
- GPRC5A (G protein-coupled receptor class C group 5 member A)
- WAC (WW domain containing adaptor with coiled-coil)
- PDS5A (PDS5 cohesin associated factor A)
- PTK2 (protein tyrosine kinase 2)
- NEMF (nuclear export mediator factor)
- RABGEF1 (RAB guanine nucleotide exchange factor 1)
- UBE2K (ubiquitin conjugating enzyme E2 K)
- AHNAK (AHNAK nucleoprotein)
- SEC24D (SEC24 homolog D, COPII component)
- TJP1 (tight junction protein 1)
- GPCPD1 (glycerophosphocholine phosphodiesterase 1)
- NF1 (neurofibromin 1)
- CDK7 (cyclin dependent kinase 7)
- CBX3 (chromobox 3)
- CKAP5 (cytoskeleton associated protein 5)
- PSME4 (proteasome activator subunit 4)
- GPBP1 (GC-rich promoter binding protein 1)
- KDM6A (lysine demethylase 6A)
- KDM5B (lysine demethylase 5B)
- ADAM9 (ADAM metallopeptidase domain 9)
- MARCHF6 (membrane associated ring-CH-type finger 6)
- MSI2 (musashi RNA binding protein 2)
- SRPK2 (SRSF protein kinase 2)
- MDK (midkine)
- CDCP1 (CUB domain containing protein 1)
- RPL8 (ribosomal protein L8)
- CDKAL1 (CDKAL1 threonylcarbamoyladenosine tRNA methylthiotransferase)
- HP1BP3 (heterochromatin protein 1 binding protein 3)
- CBFA2T2 (CBFA2/RUNX1 partner transcriptional co-repressor 2)
- BBX (BBX high mobility group box domain containing)
- TRA2A (transformer 2 alpha homolog)
